Organism: Homo sapiens
Source: Enrichr library Sciplex Drug Perturbation Signatures 2025
Set type: genes differentially expressed after treatment with a drug or compound
Resource: https://jaspar.elixir.no/

Up-regulated or higher (499):
AAK1, AATF, ABCC1, ABCC4, ABCF2, ABL1, ABL2, ACOX1, ACTR3C, ACVR1, ADAM10, ADAM17, ADAMTS14, ADAMTSL4, ADAR, ADD1, AFF4, AFG2A, AGAP3, AGPAT4, AIG1, AKAP8L, AKR1A1, ALG8, AMBRA1,
ANGPT1, ANO6, ANTXR2, AP1G1, AP2A1, AP2B1, AP3B1, APPBP2, ARCN1, ARHGAP18, ARHGEF12, ARHGEF3, ARID1B, ARIH2, ARL6IP6, ASCC1, ASCC3, ASH1L, ASPH, ASXL2, ATF6, ATG12, ATG5, ATM, ATP11A,
ATP2A3, ATP2B4, ATP6V0E1, AVL9, BACH2, BAZ2B, BCAS3, BCAT1, BCL2L13, BCL6, BCLAF1, BCR, BDP1, BICD1, BLM, BLTP3A, BLVRB, BPTF, BRIP1, BSG, BTBD1, BTBD7, BZW2, CA8, CAPZB,
CARD11, CC2D1A, CCAR1, CCDC18, CCPG1, CCT4, CDC14A, CDC42, CDC45, CDK12, CDK13, CDK5RAP1, CENPB, CENPP, CFAP161, CFAP70, CHCHD2, CHML, CHST11, CHSY1, CKAP5, CLEC16A, CLTCL1, CMPK1, CNTNAP2,
COA1, COP1, COPA, COPB1, CPEB3, CRADD, CREM, CRKL, CRLF3, CSMD1, CSNK2A2, CUX1, CYB5B, CYTH1, DCAF6, DCBLD2, DDX10, DENND1B, DENND5A, DGCR2, DHX30, DIAPH3, DIP2B, DIS3L2, DMXL1,
DNAJA1, DNAJC1, DNAJC11, DNAJC5, DNAJC7, DNM2, DNMT1, DPP9, DSCAM, EGF, EGFL7, EHMT1, EIF2AK1, EIF2AK3, EIF3B, EIF3I, EIF4EBP2, EIF4ENIF1, ELAPOR2, ELF2, ELL, ELOA, ELOVL6, ENO1, EPAS1,
EPC1, ERO1B, ESCO1, ESYT2, EXO1, EXPH5, EYA3, EZR, FAF1, FAM135A, FAM219A, FAM222B, FARS2, FBXO42, FBXW11, FDFT1, FERMT3, FLNA, FNDC3B, FOXK2, FOXP1, FRYL, FSCN1, FTL, FUS,
GAB2, GABRG3, GALK2, GATAD2B, GATD1, GBE1, GCLM, GNB1, GNGT1, GOLGA4, GON4L, GRB2, GTF2A1, GTF2H3, GTF2IRD1, GULP1, HACD3, HCFC1, HEATR5B, HECTD1, HELZ, HIC2, HMG20A, HS2ST1, HSP90AB1,
HSPA5, HSPH1, HUWE1, HYOU1, IDI1, IDS, IER3, IGF2R, ILRUN, IMP4, INTS14, IPO11, IPO5, IPO7, IQGAP1, IRF2BP2, IST1, ITCH, JAK1, KANTR, KCNQ5, KDM2A, KDM5A, KIF13A, KIF13B,
KLHL24, KLHL7, KLHL8, KPNA6, KSR1, LAMP1, LAMP2, LAMTOR4, LARP1B, LARS2, LATS1, LDLRAD3, LMTK2, LNPK, LONP1, LRBA, MAGOHB, MAML2, MAP1B, MAP4, MAP4K3, MAPKAPK2, MBD5, MBNL2, MFGE8,
MGAT5, MLEC, MORF4L1, MRPL13, MSI2, MTDH, MTHFD1L, MTMR3, MTR, MYO18B, N4BP1, NAMPT, NBAS, NBEAL1, NCKAP1, NCOA1, NCOA6, NDUFV3, NF1, NFAT5, NFATC2, NFE2L1, NFE2L2, NFKBIB, NFRKB,
NHLRC2, NIBAN1, NLRP1, NPEPPS, NR2C1, NRCAM, NUCB2, NUDCD1, NUP62, NUP98, ORAI2, OSTM1, P4HB, PACSIN2, PCDHB16, PCMT1, PDE7A, PDIA6, PDS5A, PEX6, PFN1, PHF14, PHF3, PHLPP1, PI4KA,
PIAS1, PICALM, PIK3C2A, PIP5K1C, PKM, PKN1, PLEC, PLIN3, PLOD1, PLOD3, PMEPA1, POLR2E, PPIA, PPIG, PPM1E, PPP1R12A, PPP1R12B, PPP2CB, PPP2R5C, PPP6R1, PPP6R3, PPRC1, PRCC, PSMB2, PSMD1,
PTGES2, PTPN1, PTPN23, RAB31, RAB3GAP2, RAB7A, RABGAP1, RABGEF1, RALA, RALGAPB, RARS2, RBM28, RCSD1, RDH13, RDX, RERE, RETREG3, RFX2, RLF, RNF11, RNF130, RNF19A, RNF213, RNF41, RPL27,
RPL28, RPL30, RPL37A, RPL7L1, RPS13, RPS14, RPS24, RPS5, RPS8, RTN4, RYBP, SATB2, SBF2, SCAF11, SCMH1, SCN9A, SEC22A, SEC31A, SENP5, SEPTIN7, SF3A3, SF3B1, SF3B2, SH3GL1, SHQ1,
SHROOM1, SIK3, SIPA1L1, SKI, SLAIN2, SLC1A5, SLC23A1, SLC25A13, SLC25A17, SLC27A2, SLC2A1, SLC2A3, SLC35F2, SLC38A1, SLC3A2, SLC6A4, SLC7A11, SLC7A5, SLC9D1, SLCO2B1, SLMAP, SMCHD1, SMG1, SMIM44, SND1,
SON, SOS2, SPAG9, SPAST, SPATS2, SPTLC1, SQSTM1, SRBD1, SRGAP2, SRP54, SRP72, SRSF11, SSR1, STAU1, STIL, STK24, STK40, STRBP, STRN, STT3B, SYNCRIP, SYNGAP1, TAFA2, TARS1, TAX1BP1,
TBC1D14, TBC1D22A, TCF25, TEX2, THRAP3, TLN1, TMEM165, TMEM192, TMEM41B, TMEM63A, TMTC3, TNFAIP8, TNFRSF1B, TNPO2, TNRC6B, TNRC6C, TOR1AIP2, TPR, TPX2, TRAP1, TRAPPC10, TRAPPC9, TRIM56, TRPS1, TRPV2,
TSEN2, TSLIG1, TTC28, TUBA1B, U2SURP, UBAC2, UBE2E2, UBE2H, UBE2L3, UBE3C, UBR3, UBTF, UFD1, USO1, USP14, USP15, USP20, USP21, USP49, USP53, USP54, UTRN, VHL, VIM, VIRMA,
WASF2, WDR62, WDR70, WT1, WWOX, XIAP, YARS1, YTHDF2, YY1, ZBTB44, ZC3HAV1, ZDHHC14, ZFAND3, ZFAND6, ZFC3H1, ZFPM1, ZMIZ1, ZNF346, ZNF609, ZNF644, ZNF652, ZNF654, ZNF83, ZZEF1

Down-regulated or lower (500):
ABCC5, ABHD3, ACSS2, ACTR2, ADAMTS3, ADARB1, ADD3, ADGRE2, ADGRV1, ADNP, AFF1, AGO3, AGPAT3, AHI1, ANKIB1, ANKRD11, ANXA7, AP2M1, APOBEC3C, APOE, APRT, APTX, ARHGAP12, ARHGAP24, ARHGAP6,
ARID1A, ARID2, ARIH1, ARL15, ASCC2, ATAD2B, ATF7IP, ATG10, ATXN3, ATXN7L1, AZIN1, BAZ1A, BMP2K, BRCA1, BRWD3, CADM2, CALCOCO2, CALR, CASK, CASP2, CBFA2T3, CBX5, CCDC88A, CCNK, CCNY,
CD44, CD81, CDC27, CDC42BPA, CDCA2, CDH12, CDKAL1, CDYL, CENPC, CENPF, CEP192, CEP290, CEP350, CERCAM, CHD8, CHD9, CLYBL, COPB2, COX4I1, CPED1, CPSF2, CR1L, CREB3L2, CSDE1, CSE1L,
CSNK1A1, CSTPP1, DARS1, DCAF10, DCHS2, DCTN4, DFFA, DHX9, DLG1, DLGAP4, DNA2, DNAH14, DNAJA3, DNAJC2, DSG2, DSTYK, ECPAS, EEA1, EFR3A, EFTUD2, EIF2B3, EIF2S2, EIF3H, EIF4G1, ELOC,
ELP6, EMP3, ENOSF1, EPB41, EPHB6, ERBIN, ERC2, ETF1, EXOC4, EXOC6, F8, FAF2, FAM117A, FAM168B, FAM193A, FAM20B, FASTKD1, FBXL13, FBXL20, FBXL5, FBXO28, FCHSD2, FDPS, FGF13, FHIT,
FKBP8, FLT1, FLVCR1, FRRS1, GAB3, GALNT2, GAPDH, GART, GDA, GEMIN5, GFOD1, GGA2, GLMN, GLUL, GLYR1, GMEB1, GNAQ, GOT2, GPATCH4, GPC5, GPHN, GRAP2, GTF2H1, GYPE, H1-10,
HADHB, HDAC7, HDAC8, HEATR1, HECTD4, HERC1, HIP1, HIVEP1, HLTF, HMGCS1, HMMR, HNRNPD, HNRNPR, HNRNPU, HOMER1, HOOK3, HSP90AA1, HSP90B1, HSPD1, HSPG2, IARS1, ICE2, IGF2BP2, IMMP2L, INO80,
INTS7, INTS9, INVS, IQCB1, IQGAP2, ITFG2, ITGB1BP1, ITPR1, JAK2, JARID2, KATNA1, KAZN, KDM3A, KDM4C, KHDRBS1, KIAA0319L, KIF15, KIF21A, KIF24, KIF2C, KLHL20, KNOP1, KNTC1, KPNA2, KPNB1,
KRT8, LDAH, LDHB, LEMD3, LEPROT, LIMS1, LIN28B, LMAN2L, LMO2, LOC112694756, LRP12, LRP8, LSG1, LTBP1, LUZP1, LYN, LYRM4, LYRM7, MACO1, MAGI3, MAP3K5, MAP4K4, MAPK14, MARCHF3, MAST4,
MAZ, MBD4, MCAM, MCM4, MCUR1, MECP2, MED13, MED13L, MED27, METTL15, METTL8, MFSD2B, MIB1, MICU2, MRPL48, MRPS10, MRPS18B, MRPS25, MRPS27, MRPS9, MRRF, MUSK, MVD, MYB, MYO1D,
MYSM1, NABP1, NAE1, NAP1L1, NCAM2, NCOA3, NCOA4, NDUFA10, NDUFAF2, NF2, NFATC3, NFE2, NFIA, NFX1, NGLY1, NLK, NMT2, NOL10, NONO, NOP58, NPTN, NR2C2, NRDC, NSD1, NSD2,
NSMAF, NSMCE2, NT5C3A, NUDC, NUMB, NUP205, NUP93, NVL, OSBPL8, OTUD5, OXR1, P4HA1, PABPC1, PACS1, PAIP2, PANK3, PARD3, PARK7, PCGF3, PCM1, PDE8A, PDIA3, PDSS2, PEX26, PHTF2,
PIBF1, PIF1, PIGL, PIK3CB, PKIB, PKN2, PLCB1, PLCL1, PLEKHA5, PNISR, POLE2, POLR1E, POLR2A, POTEF, POU2F1, PPARD, PPARGC1B, PPIL2, PPP2R5A, PPP4R1, PPP4R3A, PPP6R2, PRKAR2B, PRKCA, PRKCB,
PRKDC, PRMT3, PSEN1, PSMD14, PSMG2, PTGER3, PTPN2, PTPN4, PTPRB, PTPRS, PUM1, QSER1, R3HDM2, RAB1A, RABEPK, RABGAP1L, RAD51B, RANBP1, RBL1, RBM15, REPS1, REV3L, RFWD3, RFX3, RHAG,
RHBDD1, RHBDD2, RHEB, RHOBTB3, RICTOR, RIPOR3, RMND5B, RNF149, RNF168, RNF216, RNF34, RNGTT, RORA, RPL34, RPL7A, RPLP0, RPLP1, RPRD1A, RPS16, RPS19, RPS6, RPS6KA3, RREB1, SACK1A, SAFB2,
SAMD4A, SAMSN1, SCAI, SCARB1, SCD, SCFD2, SEC11A, SEC14L1, SENP6, SERPINA2, SERPINB9, SET, SETD2, SFXN1, SHPRH, SIKE1, SINHCAF, SLC25A37, SLC45A4, SLC6A6, SLF2, SMAD2, SMAP2, SMC5, SNRNP40,
SOAT1, SOS1, SPTBN2, SRPK2, SRSF10, SSBP2, SSBP3, SSR3, SSX2IP, ST3GAL3, ST6GAL1, STARD4, STAT1, STMN1, SUGCT, SUPT3H, SUSD1, SUZ12, SWI5, TAC4, TAF1, TAF15, TAF2, TAF3, TAMM41,
TAOK1, TAPBP, TBC1D23, TBC1D5, TBC1D8, TENM1, TERF1, THEM4, THSD4, THUMPD3, TIMP1, TM2D1, TMEM131, TMEM184B, TMEM245, TMEM87A, TMPO, TNIK, TNKS2, TOMM20, TRAPPC3, TRAPPC8, TRIM14, TRIM24, TRIM27,
TRIP12, TRNAU1AP, TRPC4AP, TTC7B, TTI1, TXNIP, TYW1, UBA2, UBAP2, UBB, UBE2D3, UBE2K, UBE2O, UBR4, UBR5, UBXN2A, UBXN4, UNC13D, USP25, USP32, USP37, USP47, USP6NL, USP9X, UTP20,
VPS13B, VPS13D, VPS4B, WDPCP, WDR44, WRN, WWP2, XRCC6, YEATS2, YIPF6, YLPM1, ZBTB20, ZC3H7B, ZC3H8, ZEB2, ZFPM2, ZFX, ZHX3, ZKSCAN1, ZMYND8, ZNF138, ZNF3, ZNF430, ZNF431, ZYG11A

Set: K562 WP1066 10NM 24H
